Organism: Homo sapiens
Source: Enrichr library Sciplex Drug Perturbation Signatures 2025
Set type: genes differentially expressed after treatment with a drug or compound
Resource: https://jaspar.elixir.no/

Up-regulated or higher (498):
AARS1, ABHD8, ABI2, ACACA, ACBD3, ACD, ACOT8, ACSL3, ACVR1, ADAM17, ADGRL1, ADH5, ADIPOR2, AGAP1, AGO3, AGPAT3, AHI1, AKIRIN1, AMFR, ANAPC10, ANK1, ANK3, ANKRD11, ANKRD17, ANLN,
ANO10, ANO6, ANTXR2, AP1G1, AP3D1, APOLD1, APOOL, ARHGAP24, ARHGEF12, ARHGEF2, ARID2, ARID3B, ARRB1, ASH1L, ASXL1, ATAD2, ATG13, ATG4B, ATG9A, ATP1A4, ATP6V0E1, AXIN1, BAHD1, BICD1, BIRC6,
BMP2K, BMS1, BOP1, BPTF, BRAF, BRD10, BTBD7, BUB1, CAMK2G, CAMKMT, CASK, CAVIN1, CCND3, CD81, CDC27, CDC73, CDH12, CELF1, CENPC, CEP20, CHAF1A, CHEK2, CHID1, CHPT1, CHSY1,
CLASP2, CLIP1, CLOCK, CLPTM1, CMC4, CMIP, CMPK1, CMTR1, CNOT4, COG5, COLGALT2, COMMD1, COPB1, COPG2, COX5A, COX7A2L, CPEB3, CPPED1, CPSF4, CRK, CRKL, CRY1, CTDSPL, CTSD, CUX1,
CYCS, DCP2, DDB1, DDX50, DEK, DENND4A, DENND5B, DHX15, DIDO1, DIS3L2, DNA2, DNAJC1, DNAJC6, DNM2, DOCK8, DOT1L, DYNC1LI1, DYRK1A, EGLN1, EIF2S2, EIF4E, EIF4G3, ELOVL6, ELP6, EPAS1,
EPB41, ERC1, ERCC1, EXOC3L2, EZR, FAM13B, FARSB, FBXL17, FBXL20, FBXL5, FBXO22, FBXO42, FBXW11, FBXW7, FCHSD2, FDPS, FNBP4, FNDC3B, FRMD8, FYRD1, GABRE, GABRG3, GALNT15, GALNT5, GCNT2,
GDNF, GFM1, GMPR, GNAS, GNB1, GNGT1, GNPDA1, GOLM2, GPATCH8, GPC5, GPR107, GRB2, GRIN2D, GSE1, GSTP1, GYPC, GYS1, HBZ, HDAC5, HERC1, HIBADH, HINT1, HIVEP1, HMBOX1, HNRNPR,
HPGD, HS2ST1, HSPA4, HSPA9, IARS1, ICA1, IGF2BP3, ILRUN, IMMP2L, INTS12, INTS8, IP6K1, IQCB1, IRF3, ISG20L2, ITFG1, JAK2, JARID2, JMJD1C, KAT6A, KCNK5, KDELR2, KDM2A, KDM5B, KDM6A,
KEAP1, KIAA0232, KIAA1328, KIF18B, KIF23, KIF2A, KIF4A, KLHL42, KMT2C, KNL1, KRT8, LAMTOR4, LARP4, LETM1, LIMA1, LIN54, LIN9, LMAN1, LTBP1, MACC1, MACROD1, MAML2, MAN1A1, MAN2B1, MAP2K2,
MAP3K20, MAP3K4, MAP3K7, MAPKAPK5, MARK3, MCU, METAP2, METTL2A, MFSD2B, MFSD8, MKI67, MLXIPL, MMP12, MOB1B, MOB3A, MRTFA, MSH3, MTF2, MTG2, MYO1F, N4BP2, NBAS, NCAM2, NCAPG, NCOA3,
NEBL, NEDD4, NEDD4L, NEMF, NFATC3, NHSL3, NIBAN1, NIBAN2, NPEPPS, NPRL3, NR2C1, NR6A1, NRF1, NSD2, NSDHL, NSMCE2, NSRP1, NUMB, NUP153, NUP160, NUP42, NUP43, NUSAP1, ORC6, OSBPL9,
OXNAD1, OXSR1, P2RX4, P4HA1, P4HB, PACS1, PAIP2, PARP1, PCGF5, PCMT1, PCSK6, PDE7A, PDLIM5, PEAK1, PHC3, PHF12, PHF21A, PIGL, PIGU, PIP4K2A, PIP5K1A, PKN1, PLAGL1, PLOD1, POLG2,
POLR1D, POU2F1, PPM1E, PPP1R12A, PPP1R16B, PPP2R5A, PRDX5, PRKCA, PRKD2, PRR16, PRRC2B, PSMC6, PSME3IP1, PSMF1, PTGER3, PTGES2, PTH2R, PTK2, PTPN4, PTPRJ, PUM3, QKI, QPRT, RAB1A, RAB28,
RAB31, RAB6A, RAI14, RANBP9, RAPGEF2, RBM25, RBM5, RC3H1, RCOR3, RELN, RERE, RERG, RESF1, RFC3, RICTOR, RNF216, RNF4, RNPS1, ROBO2, RPL18, RPL30, RPN1, RPRD1B, RPUSD1, RSBN1L,
RTN4, RUNX1, SAFB, SAMD4A, SAMD8, SARS2, SATB2, SCAF4, SCAND3, SCLT1, SCN9A, SDHB, SEC24A, SEC24D, SEC31A, SEC61A1, SEC63, SEL1L3, SENP1, SETD3, SETD4, SF3B3, SFT2D2, SH3GLB2, SIAH2,
SKA2, SKP1, SLC10A7, SLC27A5, SLC2A1, SLC2A13, SLC2A3, SLC31A1, SLC35D1, SLC38A2, SLC5A3, SLC7A11, SLC9B1, SMARCC1, SMIM44, SNRPB, SNRPD2, SOD2, SOX6, SPC25, SPG7, SPOP, SRFBP1, SRGN, SRRM1,
SS18, ST3GAL2, STK17A, STRBP, STRIP1, STX5, STXBP5, SUCLG1, SUSD1, SYMPK, SZRD1, TACC1, TANC2, TANK, TET1, TFB1M, TFPI, TFR2, TFRC, TGFB1, TM9SF4, TMC6, TMEM131L, TMEM135, TMEM161B,
TMEM164, TMEM217, TMEM230, TMEM267, TMEM33, TMEM41B, TMT1A, TNNT1, TOM1L2, TOP1, TOR1B, TP63, TPGS2, TPI1, TPX2, TRA2A, TRAF3, TRAK2, TRAPPC8, TRNAU1AP, TSC2, TSPAN5, TTBK2, TTLL10, TUBD1,
TUT4, TWSG1, TXK, TXNDC9, TXNRD2, UBAC2, UBAP1, UBAP2, UBE2L3, UBE3C, UBTF, UHMK1, URI1, USP15, USP24, UVRAG, VEPH1, VKORC1L1, VRK1, WAC, WAPL, WASL, WDFY2, WDFY3, WDR20,
WDR82, XIAP, XPR1, XRN1, YARS1, YDJC, YTHDF2, YWHAE, YWHAG, YY1, ZCCHC17, ZCCHC7, ZDHHC17, ZFAND3, ZFAND6, ZFPM1, ZGRF1, ZMYM5, ZNF124, ZNF426, ZNF440, ZNF609, ZNF804B

Down-regulated or lower (498):
B4GALT1, PPP2R5C, CDCP1, PDCD6IP, WIPF2, QSER1, GIPR, UBL4A, SLC12A6, HBG2, BFAR, TIMELESS, RBM3, SERPINA2, KIAA0319L, GALNT10, HBS1L, CDK5RAP2, DARS1, TMEM108, MICAL2, NMU, HNRNPK, DCTN5, CRPPA,
PRKCSH, NRDC, ZFPM2, ZNF431, BBS4, MAVS, HOOK2, SSR4, DYNC2I1, MYO1E, RORA, WDR70, TAC4, THOC2, GAPDH, RAB2A, CCNT2, RACK1, SUPT3H, ARID1B, PLEC, STK11, TLN1, EPC2, THRAP3,
SPRED2, PLA2G12A, PHKB, LDAH, HBG1, PAFAH1B1, TRPC4AP, PRKD3, MUSK, ZNF121, CCM2, DLG1, SLC25A13, DCAF10, QRICH1, POLR2A, RMND1, RPS8, CENPF, SAMSN1, NUP98, ATP2A2, UEVLD, GBE1, WDR44,
IL6ST, CBX1, CSNK2A2, KTN1, RHOT1, TP53BP1, SETX, CCNA2, HMMR, MAPRE2, MTR, DHDDS, EPS15, NLN, TUBA1B, SLC39A11, DTL, RPS24, REPS1, EZH2, TAF2, RPL22, NCALD, CENPP, MFSD11,
STAT5B, SERBP1, GLUL, NPTN, AP2B1, ATP13A3, DOCK11, FAF1, PIBF1, MSI2, HP1BP3, PHYKPL, CD44, CENPK, CAPN2, SERP1, HLCS, DDX56, MACF1, BCOR, SLC38A1, DAZAP1, NT5C3A, G3BP1, HIC2,
CCDC137, IPO7, TULP4, KDM3A, SPTBN1, CCNI, ABL1, TMEM87A, FAM168B, EIF2B3, PNPT1, FHIT, SECISBP2L, GFOD1, ETNK1, COTL1, EGLN3, RAPGEF1, SLC25A21, HNRNPU, RAP1B, GART, HERC2, CNOT10, DNPEP,
MGA, MAP4K4, UBB, TBL1X, DGCR8, NPAT, RPS2, FAR1, RPLP0, EXOSC1, DGCR2, CREB3L2, METTL15, ZMYM4, SPG11, CLINT1, SENP5, EML4, EXOC6B, EPHB6, HPCAL1, KMT2E, TXNRD1, SREK1, GATA2,
PAN3, CWC27, AAK1, TMEM116, CCSER2, SGMS1, CUL2, SLF2, HIP1, GPHRA, PGK1, ANXA7, SBF2, PPP4R1, PABPC1, KRT18, RBM10, PPA2, TRIP12, EHMT1, IGBP1, BCLAF1, EIF2AK1, SYAP1, ABCC5,
HSP90AB1, SFTPA2, HMGA1, RABEPK, LRIF1, STAU1, PPARD, STAT5A, ITSN2, STK24, PREPL, PLIN4, CDC42BPA, GNAI3, CHD1, TLE5, ZNF407, RNF217, TBCK, WWOX, BRWD1, RBM14-RBM4, RPS29, ANKRD28, SF3B2,
TAMM41, RBM19, ANGPT1, CERT1, AVL9, FAF2, OSBPL8, TES, NLRP1, TTC21B, SLC6A6, MRPS18B, FLT1, CCAR1, EFCAB14, GMDS, ZC3H4, ALG13, RPL7L1, FAM178B, GPBP1L1, LRRC8B, CCT6A, LSM14A, KIF1B,
KIFC3, TOR1AIP2, ABO, MBD5, VIM, SYNCRIP, AP3B1, PRDX1, EIF6, CCDC47, RIPOR3, DDI2, TGOLN2, BAZ2A, SMARCA4, BACH2, REV3L, SACK1A, RSRC1, CYB561, CDC42, PPIL2, PTK2B, AGPAT4, RPL10A,
SEMA4B, RABL6, CERS6, TRIM24, IPO5, RPL32, ARHGAP15, DNAJC2, CALR, HSP90AA1, ACTN4, ATIC, SSBP3, SLC30A5, ZEB2, TSC22D2, HNRNPC, TUFM, NPM1, BHLHE40, MEF2C, NUP214, EXOC2, SETD5, MYO1D,
EIF3E, KRIT1, PRKCB, ABL2, NUCKS1, SCD, PRC1, SLC35F5, GPHN, NAP1L4, KLHL18, ITGB3BP, UBA2, GOLGA4, COPA, SMCHD1, CSDE1, RPS11, TMEM209, CEP290, DHRS3, WARS1, GCC2, HNRNPF, TMCC1,
TNPO3, FTL, RRP1B, LPIN1, DIAPH1, CD151, PITX1, TBC1D8, LARS1, NFE2L2, DSTYK, BLTP2, MAP1B, TPR, PDIA3, KCMF1, FDFT1, GOLGA2, PICALM, LEPROT, RBMX, BAZ2B, PTPN11, SEMA3C, ARB2A,
PFN1, FMNL3, CELF2, MPV17, HIBCH, ACSM3, KPNB1, FN1, FLNA, PHF3, RANBP1, RPS18, KIDINS220, SMC4, KDM1B, ILF3, ENOX2, PI4KA, RSL1D1, HEATR1, HMGCS1, ATF7IP2, EVL, CDYL, NCKAP1,
PSMD2, RPL19, HECTD4, MAPKAP1, GNAQ, RNF168, PTBP3, PRPF6, RPL15, AGO1, FUBP3, TRIM44, FBXL18, STAG2, RABGAP1L, PA2G4, NFIA, AIG1, ADAM10, PUM1, PPM1H, UBAP2L, KYNU, SMC3, H2BC8,
MED12, TOM1L1, TRAM1, UGGT1, MRPL13, CDK12, TMEM181, CREB1, IFT25, SLC7A6, SETD2, RPL23A, RHD, VCL, CPED1, DLK1, AK1, LGALS1, APOO, MGAT5, LBR, MAPK6, STIP1, NDC1, THADA,
ADGRV1, UBR4, KMT2A, RPS6, RAB22A, TIMP1, NF1, CLIC1, FLNB, RARS2, PHC2, CLASP1, DMD, FAM117A, ARHGAP6, PRKDC, UNC13D, RNF111, SRGAP2, SHPRH, UBA6, USP32, RPL11, ATRX, EIF3I,
PHF14, HEPH, ARHGAP35, NAP1L1, ACSS2, RPL8, ARHGAP12, DNAJC9, MRE11, MYO3B, CSNK1A1, CAPZB, TANGO2, EIF3A, ASPM, VPS72, COA1, NRIP1, DIP2A, EPRS1, FASN, PLCL1, ECPAS, TXNIP, AGK,
HNRNPD, SCAF11, LYPLA1, POM121C, TMEM59, PARP4, SLC25A37, SMC1A, SMG5, TUBB, RDX, RPL5, DST, ASCC3, LPGAT1, CDKAL1, EPB41L2, CALN1, CDK6, H3-3B, SH3BP5, SUCLG2, CADM2

Gene list: K562 ENMD-2076 L-TARTARIC ACID 10NM 24H
